CRCGN014_HEPG2_24H:B10
Homo sapiens, Harmonizome dataset Carcinogenome Chemical Perturbation Carcinogenicity Signatures

methyleugenol 40.4 um perturbation at 24 h in HEPG2 (Carcinogenome)

Set type: small molecule perturbation
Association: gene-small molecule perturbation associations by differential expression of gene following small molecule perturbation
Measurement: gene expression by L1000 assay

Increased expression (27):
MYLK, MAP7, EVL, ABCC5, INTS3, LOC122526780, GPATCH8, BACE2, CCL2, NR3C1, CBR3, E2F2, TIMM17B, CYCS, GSTZ1, DYRK3, PPARG, CHN1, GATA3, NR1H2, KDM5A, TIAM1, DIPK1A, DCUN1D4, LPAR2,
NAALAD2, PRR15L

Decreased expression (20):
- ST6GALNAC2 (ST6 N-acetylgalactosaminide alpha-2,6-sialyltransferase 2)
- CNDP2 (carnosine dipeptidase 2)
- SCAND1 (SCAN domain containing 1)
- TM9SF3 (transmembrane 9 superfamily member 3)
- MAPK13 (mitogen-activated protein kinase 13)
- HERPUD1 (homocysteine inducible ER protein with ubiquitin like domain 1)
- HSD17B11 (hydroxysteroid 17-beta dehydrogenase 11)
- NT5DC2 (5'-nucleotidase domain containing 2)
- IARS2 (isoleucyl-tRNA synthetase 2, mitochondrial)
- ITGAE (integrin subunit alpha E)
- GOLT1B (golgi transport 1B)
- TRIB3 (tribbles pseudokinase 3)
- LAP3 (leucine aminopeptidase 3)
- YME1L1 (YME1 like 1 ATPase)
- KDM3A (lysine demethylase 3A)
- FGFR4 (fibroblast growth factor receptor 4)
- ADI1 (acireductone dioxygenase 1)
- RAI14 (retinoic acid induced 14)
- ATP6V1D (ATPase H+ transporting V1 subunit D)
- HMG20B (high mobility group 20B)
